Organism: Homo sapiens
Source: CM4AI KOLF21J CRISPRi Gene Perturbation Atlas, Harmonizome

Up-regulated genes (256):
TMSB15C, SNAP91, SLC12A4, OR52A1, EMP1, CELF3, EML5, SHBG, DDTL, ARHGAP15, RSPH4A, FBXL22, ZNF843, IFT70B, TIMD4, ZNF582, LDLRAP1, CFAP54, C20orf144, ARGFX, NSDHL, CD247, UTF1, C2CD4C, MID2,
SP7, TMPRSS15, FAM178B, MYBPC1, SVEP1, RAB34, FRMD1, SLCO2A1, DRP2, SMPD3, H1-3, ARPC5, STK11IP, HERC4, EVA1A, CNGA4, JHY, TBX22, XYLB, SPATA12, KIAA1755, SPTLC3, GFAP, BMP1, XRCC4,
B3GNT8, MMP19, ASMT, KLK4, PURA, TDRD9, SCAF1, CD70, PALMD, TEF, MYH13, MYO16, CARD6, DUSP19, DAO, CABP1, FSCN3, TNFRSF19, MMP12, GNRH2, DECR1, ACTL8, TNFRSF1B, S100B, ALOX12B,
SPG11, GPLD1, PCDH15, GNAT2, P2RX3, EMX1, COL25A1, NUTM1, KLF15, ATP6V1G2, KLF8, FAM174B, C19orf38, NXPH4, SLC26A8, UCP3, MYH3, PSRC1, H4C2, MYOZ1, INTS6L, CRIPT, NMRK2, STBD1, LYPD6B,
IGFBP5, TSGA10IP, LDLRAD2, SEPTIN8, TMPRSS5, IGFBP7, HCFC2, PGR, C10orf95, SARS1, STARD5, TTBK1, SLC4A9, FGF8, C3orf18, OBSCN, FAM181B, C3orf49, NAT16, FOXJ1, RASL10A, FNDC7, TRMO, SIRT2, GOLGA6L7,
MS4A12, GPC2, TMEM265, SIAE, C16orf95, CDAN1, RAG1, NANOS2, ZFPL1, UBE2D1, CRIP2, DPH1, PLEK2, PIK3R6, GAL3ST4, CLRN2, PRSS35, IDO2, TCP11L2, HUS1B, DCST1, XIRP2, SPAG4, SNW1, ST6GAL1,
CASP4, JUN, ATP13A4, ZNF555, CHGB, LRRC17, IFT70A, KIFC2, DLX5, UBE2G1, F13A1, NMBR, S100A14, EIF4A3, VWF, DCLK1, ZNF30, AOAH, MAFB, RNF17, VILL, UNC80, ANKRD24, CALM3, RAB9B,
ZNF473, SGK2, PHLPP1, NUDT19, ZNG1F, CASQ1, F11, ALDH1A2, CCDC183, SEMA4F, LCP1, MARCHF9, PLCD4, TP63, ARL16, KIF11, MEIKIN, BMI1, OLFML1, ITGB4, SGCG, PPP1R3A, CMTM2, STAP1, DNAH1,
MSMO1, CFAP210, PGAP1, LYNX1, UPK3A, TRMT9B, C2orf81, KLK15, C5AR2, OLFML2A, CCNP, DCAF12L2, GLB1L, IMPG1, TMEM129, ADORA2A, TRIM68, SBSN, KLHL34, LTC4S, TTLL11, SYTL3, CPLX1, VIL1, ATP1A4,
LEF1, SSX1, PROB1, ESRRG, PBX3, CFB, PLAC1, HNRNPA2B1, NXPE4, KCTD16, DPRX, ACTC1, KLF5, PRDM1, ITGB7, ANXA1, WDR24, C16orf54, ALDH1A3, RAB3A, POLN, MUC6, PTPRR, LOC124902694, TF,
GPR153, NFKBIE, DUT, JAKMIP1, COL15A1, KRT86

Silenced gene: TUBE1
